CPC011 PC3 24H-epirubicin hydrochloride-10.0
Homo sapiens, Enrichr library LINCS L1000 Chem Pert

Set type: genes differentially expressed after treatment with a drug or compound
Resource: https://clue.io/

Up-regulated or higher (122):
- LDLR (low density lipoprotein receptor)
- ATOSB (atos homolog B)
- DTX2 (deltex E3 ubiquitin ligase 2)
- RNASEH2A (ribonuclease H2 subunit A)
- RIMS2 (regulating synaptic membrane exocytosis 2)
- PPP1R7 (protein phosphatase 1 regulatory subunit 7)
- RREB1 (ras responsive element binding protein 1)
- IDH3B (isocitrate dehydrogenase (NAD(+)) 3 non-catalytic subunit beta)
- WDR7 (WD repeat domain 7)
- NOS2 (nitric oxide synthase 2)
- ZFAND5 (zinc finger AN1-type containing 5)
- HUNK (hormonally up-regulated Neu-associated kinase)
- PPIA (peptidylprolyl isomerase A)
- B3GNT3 (UDP-GlcNAc:betaGal beta-1,3-N-acetylglucosaminyltransferase 3)
- PATJ (PATJ crumbs cell polarity complex component)
- APOA1 (apolipoprotein A1)
- IGFALS (insulin like growth factor binding protein acid labile subunit)
- IL22RA1 (interleukin 22 receptor subunit alpha 1)
- EPS15 (epidermal growth factor receptor pathway substrate 15)
- TM4SF1 (transmembrane 4 L six family member 1)
- CLCNKB (chloride voltage-gated channel Kb)
- CPA1 (carboxypeptidase A1)
- NPTN (neuroplastin)
- KIR2DS3 (killer cell immunoglobulin like receptor, two Ig domains and short cytoplasmic tail 3)
- C6orf62 (chromosome 6 open reading frame 62)
- PTMA (prothymosin alpha)
- ITIH4 (inter-alpha-trypsin inhibitor heavy chain 4)
- WDR59 (WD repeat domain 59)
- DPT (dermatopontin)
- CTNNA1 (catenin alpha 1)
- HAVCR1 (hepatitis A virus cellular receptor 1)
- DNASE2 (deoxyribonuclease 2, lysosomal)
- APOE (apolipoprotein E)
- KIF17 (kinesin family member 17)
- NPR3 (natriuretic peptide receptor 3)
- ATP6V0A1 (ATPase H+ transporting V0 subunit a1)
- NPY (neuropeptide Y)
- MRPL24 (mitochondrial ribosomal protein L24)
- CYP2W1 (cytochrome P450 family 2 subfamily W member 1)
- ALDH3A2 (aldehyde dehydrogenase 3 family member A2)
- NPR2 (natriuretic peptide receptor 2)
- KLK13 (kallikrein related peptidase 13)
- KRT5 (keratin 5)
- PLXDC1 (plexin domain containing 1)
- DYNC1LI2 (dynein cytoplasmic 1 light intermediate chain 2)
- BDH2 (3-hydroxybutyrate dehydrogenase 2)
- KCND3 (potassium voltage-gated channel subfamily D member 3)
- IFI44L (interferon induced protein 44 like)
- AGER (advanced glycosylation end-product specific receptor)
- RPA1 (replication protein A1)
- SLC5A6 (solute carrier family 5 member 6)
- BCL6 (BCL6 transcription repressor)
- DCAF11 (DDB1 and CUL4 associated factor 11)
- WFDC8 (WAP four-disulfide core domain 8)
- IDUA (alpha-L-iduronidase)
- NPEPL1 (aminopeptidase like 1)
- NBR1 (NBR1 autophagy cargo receptor)
- ATXN2L (ataxin 2 like)
- NSUN6 (NOP2/Sun RNA methyltransferase 6)
- KCNA3 (potassium voltage-gated channel subfamily A member 3)
- KIR3DX1 (killer cell immunoglobulin like receptor, three Ig domains X1 (pseudogene))
- OGT (O-linked N-acetylglucosamine (GlcNAc) transferase)
- SLC29A1 (solute carrier family 29 member 1 (Augustine blood group))
- EPS8L2 (EPS8 signaling adaptor L2)
- IQCH (IQ motif containing H)
- NQO2 (N-ribosyldihydronicotinamide:quinone dehydrogenase 2)
- TGFB2 (transforming growth factor beta 2)
- PPFIBP2 (PPFIB scaffold protein 2)
- TBC1D1 (TBC1 domain family member 1)
- ARHGAP19 (Rho GTPase activating protein 19)
- TGM2 (transglutaminase 2)
- KIF18B (kinesin family member 18B)
- ITCH (itchy E3 ubiquitin protein ligase)
- KCNJ1 (potassium inwardly rectifying channel subfamily J member 1)
- TG (thyroglobulin)
- LOX (lysyl oxidase)
- PKLR (pyruvate kinase L/R)
- PDPK1 (3-phosphoinositide dependent protein kinase 1)
- PIGF (phosphatidylinositol glycan anchor biosynthesis class F)
- SHTN1 (shootin 1)
- PLSCR2 (phospholipid scramblase 2)
- COX7C (cytochrome c oxidase subunit 7C)
- VEGFA (vascular endothelial growth factor A)
- IL17RC (interleukin 17 receptor C)
- HSPA1L (heat shock protein family A (Hsp70) member 1 like)
- F3 (coagulation factor III, tissue factor)
- RRN3 (RNA polymerase I transcription factor RRN3)
- COCH (cochlin)
- POU3F2 (POU class 3 homeobox 2)
- HSPG2 (heparan sulfate proteoglycan 2)
- INO80B (INO80 complex subunit B)
- NOX5 (NADPH oxidase 5)
- NOX4 (NADPH oxidase 4)
- HNRNPA3 (heterogeneous nuclear ribonucleoprotein A3)
- PARD3 (par-3 family cell polarity regulator)
- ASCC1 (activating signal cointegrator 1 complex subunit 1)
- CCND2 (cyclin D2)
- IFNW1 (interferon omega 1)
- CPA2 (carboxypeptidase A2)
- ADAMTS8 (ADAM metallopeptidase with thrombospondin type 1 motif 8)
- PLGRKT (plasminogen receptor with a C-terminal lysine)
- GNG5 (G protein subunit gamma 5)
- NRP1 (neuropilin 1)
- DNASE1L2 (deoxyribonuclease 1 like 2)
- PPIB (peptidylprolyl isomerase B)
- CNOT8 (CCR4-NOT transcription complex subunit 8)
- RIPOR1 (RHO family interacting cell polarization regulator 1)
- PLP2 (proteolipid protein 2)
- H4C3 (H4 clustered histone 3)
- ADSS2 (adenylosuccinate synthase 2)
- BMAL1 (basic helix-loop-helix ARNT like 1)
- CCDC91 (coiled-coil domain containing 91)
- LHCGR (luteinizing hormone/choriogonadotropin receptor)
- OR10J1 (olfactory receptor family 10 subfamily J member 1)
- APOOL (apolipoprotein O like)
- CALU (calumenin)
- REEP4 (receptor accessory protein 4)
- LAMC3 (laminin subunit gamma 3)
- DPYSL4 (dihydropyrimidinase like 4)
- XPNPEP2 (X-prolyl aminopeptidase 2)
- NPAS1 (neuronal PAS domain protein 1)
- NR3C2 (nuclear receptor subfamily 3 group C member 2)

Down-regulated or lower (196):
ABCA5, ABCA6, ABCF1, ACAT1, ACO2, ADAM10, ADAM11, ADAM23, ADAMTS2, ADCY10, ADRA1A, AFM, AHNAK, AHSP, AIPL1, AKR1C1, ALX3, AMACR, AMDHD2, ANGPTL2, ANKRD10, ANKRD36BP2, AP3S2, APBB2, APEH,
APOBR, AQP1, ARCN1, ARGLU1, ARHGAP25, ARHGAP44, ARIH2, ARPC2, ARPP19, ASIC2, ASMT, ASPHD1, ATP2B4, ATXN7L1, AURKA, BABAM2, BAZ2A, BBIP1, BHLHE40, BNIP3L, BSPRY, C10orf88, C2, C2CD2, CA4,
CA7, CACNB1, CALCA, CALM1, CAMK2B, CAPNS1, CARMIL1, CASKIN2, CASP3, CASP6, CBFB, CCDC9, CCL5, CCN2, CCNL1, CCNT2, CCR9, CD55, CD63, CD84, CD86, CD8A, CDK6, CDKN2A, CDON,
CENPC, CEP83, CES3, CHI3L1, CHIC2, CHTOP, CLEC4M, CLINT1, CNOT4, CNTLN, COL5A1, COL8A1, COL9A2, COPS7A, CSH1, CSTF2T, CTF1, CTRL, CTSD, CYP27B1, CYP4A11, DDX3X, DDX4, DEPDC5, DHRS2,
DHTKD1, DKK3, DMAC2L, DNAJA3, DNM1, DOC2B, DUS1L, EED, EHMT1, EIF1AX, ELAC1, ELF5, EML3, ESPL1, FAM149B1, FAM32A, FANCI, FBXL6, FBXO11, FBXO38, FBXW4P1, FCHSD2, FGF20, FGFR2, FUBP3,
FUT7, GABARAP, GABRE, GAL, GAS2, GBX2, GDPD5, GJB1, GNA12, GNPDA1, GOLGA7, GOSR1, GPD2, GYS1, HAND2, HCN2, HDAC6, HDGFL3, HEG1, HES1, HFE, HIF1AN, HIKESHI, HOXD10, HROB,
HSPH1, IGHM, IL16, IQGAP1, JMJD6, KAT6A, KIF14, LHX1, LINC00597, LPGAT1, LSM5, LSR, LYRM1, MAPKAPK2, MELK, METRN, MISP, MTERF3, MYL9, MYO10, NIPSNAP1, NNT, NUP62, NUP93, PAK6,
PARP1, PHGDH, PLPP1, PSMC6, PSMD2, PSPH, PVRIG, RAB3GAP1, RHOV, RXYLT1, S100A13, SH3BP5, SKIC2, SLC25A14, SMNDC1, STAT5B, SYPL1, TASOR2, TMCO1, TSPAN3, ZNF586
